# Clofarabine_NCI-H1573

Organism: Homo sapiens
Source: Harmonizome dataset Tahoe Therapeutics Tahoe 100M Perturbation Atlas
Set type: drug perturbation
Association: gene-drug perturbation associations by differential expression of gene following drug perturbation
Measurement: gene expression by RNA-seq

Clofarabine perturbation in NCI-H1573 cell line (Tahoe Therapeutics)

Increased expression (100):
RPS3, MT2A, FAM13A, RPS6, RPL37A, PTMA, SEC61G, MYH9, MKI67, FTL, RPS8, RPS12, LAMB3, NAMPT, TOP1, TMSB10, ARRDC3, KCNMA1, GCLC, LAMC2, PRRC2C, PPP2R2A, RPL35A, RPS2, RPL11,
B2M, NGLY1, HSP90AB1, NPM1, RNF145, CAMTA1, KTN1, HSPA8, RPL34, KDM6A, UBA6, EIF4A2, RPS17, ADAM17, BHLHE40, HIVEP2, RPL7, CXCL8, RUNX1, ANKRD12, NCKAP1, MSN, KMT2E, HNRNPU, RPS27,
S100P, RPL5, HNRNPA2B1, PPP1R15A, ITGA2, AKAP12, GPAT3, BNIP3L, RPL26, MYL6, SRRM2, RPL13A, DDIT4, PUM2, RPS19, LUC7L3, RPS27A, HNRNPDL, PPFIA1, TAPBP, RASA2, RACK1, RPL36, IFNAR2, EEF1G,
GOLGA4, CSDE1, RPL17-C18orf32, ZNF292, PDE4D, UVRAG, PNN, SRP54, LRRFIP1, BZW1, WAC, GIGYF2, SLK, CENPF, CYLD, LANCL2, RPL37, PDIA6, FHIP1A, RPS4X, ATP13A3, CDKN2A, PPP6R3, RPL12, RPS14

Decreased expression (100):
ERO1A, GAPDH, EGFR, PHLDA1, SEMA3C, OSMR, ARIH1, HSP90B1, NDRG1, TXNRD1, DOCK5, CEACAM6, NABP1, CD55, RNF213, PATJ, FTH1, EGR1, LMO7, CAV1, TMTC2, INTS6, PHLDB2, PABPC1, EXT1,
VCL, GPRC5A, ANXA2, TRAPPC9, SLC38A2, SRGAP1, LOC112694756, LGALS12, MYO1E, EFNA5, LAMA4, PDIA3, ABL2, YWHAZ, S100A10, NPC1, USP34, TES, ZBTB20, SEC31A, TJP1, BLZF1, ZSWIM6, UGGT2, MYOF,
SLC25A37, CEACAM5, LRBA, LRP12, RIMS2, CCND1, CES1, BPTF, NF1, TPT1, STC1, SMYD3, HSPA5, FBXO11, GNB1, IGF1R, CTNND1, SLC7A11, ST14, ECD, SHANK2, SLTM, GM2A, PARP14, ASPH,
VDAC1, LRP1B, EHBP1, FOXP1, ZNF638, FZR1, MAML3, ARCN1, TAOK1, ARF1, RAB10, AGAP1, NCOA7, AHNAK, CANX, KDM2A, BRWD1, EYA2, PKM, MBNL2, BMAL2, PDLIM5, EIF2AK2, P4HB, SPAG9
